Apalutamide_LS 180
Homo sapiens, Harmonizome dataset Tahoe Therapeutics Tahoe 100M Perturbation Atlas

Apalutamide perturbation in LS 180 cell line (Tahoe Therapeutics)

Set type: drug perturbation
Association: gene-drug perturbation associations by differential expression of gene following drug perturbation
Measurement: gene expression by RNA-seq

Increased expression (100):
HSP90B1, FAT1, CEMIP, HSPA5, DSPP, ANXA2, SPTBN1, NPM1, GPRC5A, LDHA, GOLGA4, CALR, RNF43, DSCAM, CANX, EREG, PRELID2, NDRG1, GOLGB1, RPL13A, HSP90AB1, EZR, KLF5, CADPS, TNFRSF10B,
FAM13A, LMO7, ONECUT3, GFPT1, EEF2, RPS3, TGFBR2, OGA, RBM39, NEBL, ATXN1, MYH9, H1-0, DYNC1H1, CDH17, RPS2, S100P, KIF5B, SLC12A2, KDM3A, SCD, EPCAM, PDIA4, MACF1, MUC13,
DSG2, CEMIP2, CD47, SPTAN1, RPL26, MBNL2, TXNIP, ENO1, MBD5, ASPH, HNRNPH1, HSD17B12, EEF1A1, ERRFI1, PAPOLA, HUWE1, AKAP9, EIF1, TMTC2, MDM2, HSPA8, AFDN, CALM2, ZNF292, TMF1,
KRT8, EIF3A, BTBD9, ARL15, PIGR, SEL1L, EIF4B, PHF3, RPL14, P4HA1, SHROOM3, SOS1, CDK19, DDIT4, SLCO1B3, TTC3, ARF4, CD46, IQGAP1, TANC1, ITGA6, DNAJC5, MON2, RPL12, TPR

Decreased expression (100):
- TMSB10 (thymosin beta 10)
- NPSR1 (neuropeptide S receptor 1)
- MUC6 (mucin 6, oligomeric mucus/gel-forming (gene/pseudogene))
- PTMA (prothymosin alpha)
- TPT1 (tumor protein, translationally-controlled 1)
- S100A6 (S100 calcium binding protein A6)
- ATP1B1 (ATPase Na+/K+ transporting subunit beta 1)
- MUC5AC (mucin 5AC, oligomeric mucus/gel-forming)
- POTEF (POTE ankyrin domain family member F)
- ACTG1 (actin gamma 1)
- KRT18 (keratin 18)
- RPL35A (ribosomal protein L35a)
- CD55 (CD55 molecule (Cromer blood group))
- PHLDA1 (pleckstrin homology like domain family A member 1)
- TFF1 (trefoil factor 1)
- GREB1L (GREB1 like retinoic acid receptor coactivator)
- TUBA1B (tubulin alpha 1b)
- HMGA1 (high mobility group AT-hook 1)
- TFF3 (trefoil factor 3)
- SOX4 (SRY-box transcription factor 4)
- KLK10 (kallikrein related peptidase 10)
- MUC17 (mucin 17, cell surface associated)
- LOC102724023 (glutamine amidotransferase class 1 domain containing 3B)
- BCAT1 (branched chain amino acid transaminase 1)
- CALB1 (calbindin 1)
- GRIN2B (glutamate ionotropic receptor NMDA type subunit 2B)
- GAPDH (glyceraldehyde-3-phosphate dehydrogenase)
- PFN1 (profilin 1)
- RPS6 (ribosomal protein S6)
- LGALS3 (galectin 3)
- PPDPF (pancreatic progenitor cell differentiation and proliferation factor)
- PITPNC1 (phosphatidylinositol transfer protein cytoplasmic 1)
- NALF1 (NALCN channel auxiliary factor 1)
- F3 (coagulation factor III, tissue factor)
- TUBB4B (tubulin beta 4B class IVb)
- BMP4 (bone morphogenetic protein 4)
- RPLP0 (ribosomal protein lateral stalk subunit P0)
- MUC5B (mucin 5B, oligomeric mucus/gel-forming)
- LRRFIP1 (LRR binding FLII interacting protein 1)
- B4GALNT3 (beta-1,4-N-acetyl-galactosaminyltransferase 3)
- SPINT2 (serine peptidase inhibitor, Kunitz type 2)
- RPS21 (ribosomal protein S21)
- CBX3 (chromobox 3)
- RPS25 (ribosomal protein S25)
- PSD3 (pleckstrin and Sec7 domain containing 3)
- ATP5F1B (ATP synthase F1 subunit beta)
- MT2A (metallothionein 2A)
- MYO1E (myosin IE)
- IER3 (immediate early response 3)
- EPS8 (EGFR pathway substrate 8, signaling adaptor)
- DIAPH1 (diaphanous related formin 1)
- SLC35F3 (solute carrier family 35 member F3)
- PERP (p53 apoptosis effector related to PMP22)
- CYB5R3 (cytochrome b5 reductase 3)
- ANTXR2 (ANTXR cell adhesion molecule 2)
- ALCAM (activated leukocyte cell adhesion molecule)
- LOC112694756 (uncharaterized LOC112694756)
- TPI1 (triosephosphate isomerase 1)
- PHGR1 (proline, histidine and glycine rich 1)
- RPS24 (ribosomal protein S24)
- CEACAM5 (CEA cell adhesion molecule 5)
- RPL9 (ribosomal protein L9)
- LMNA (lamin A/C)
- UQCRQ (ubiquinol-cytochrome c reductase complex III subunit VII)
- DEK (DEK proto-oncogene)
- KRR1 (KRR1 small subunit processome component)
- FBXO11 (F-box protein 11)
- MGST1 (microsomal glutathione S-transferase 1)
- SVIL (supervillin)
- RAP1B (RAP1B, member of RAS oncogene family)
- S100A10 (S100 calcium binding protein A10)
- KRT19 (keratin 19)
- RPL27A (ribosomal protein L27a)
- GNAS (GNAS complex locus)
- MT1X (metallothionein 1X)
- CCND1 (cyclin D1)
- TUBB (tubulin beta class I)
- IFI27 (interferon alpha inducible protein 27)
- RPS14 (ribosomal protein S14)
- SMAD2 (SMAD family member 2)
- PMEPA1 (prostate transmembrane protein, androgen induced 1)
- MYH14 (myosin heavy chain 14)
- PRDX2 (peroxiredoxin 2)
- RPL36A (ribosomal protein L36a)
- CLOCK (clock circadian regulator)
- SH3BGRL3 (SH3 domain binding glutamate rich protein like 3)
- RPL15 (ribosomal protein L15)
- RNF217 (ring finger protein 217)
- PGK1 (phosphoglycerate kinase 1)
- EGFR (epidermal growth factor receptor)
- PKM (pyruvate kinase M1/2)
- LSAMP (limbic system associated membrane protein)
- FTL (ferritin light chain)
- NUCKS1 (nuclear casein kinase and cyclin dependent kinase substrate 1)
- CSTB (cystatin B)
- PSMA7 (proteasome 20S subunit alpha 7)
- PA2G4 (proliferation-associated 2G4)
- TPM4 (tropomyosin 4)
- VCAN (versican)
- ASTN2 (astrotactin 2)
